# LJP007 HA1E 24H-PD-0325901-3.33

Organism: Homo sapiens
Source: Enrichr library LINCS L1000 Chem Pert
Set type: genes differentially expressed after treatment with a drug or compound
Resource: https://clue.io/

Up-regulated or higher (56):
TNFAIP8, TMEM47, CXCL10, MAL, CRYAB, STAT1, RARRES1, TAP1, DEFB1, RPL37A, KDM5D, ATP1B3, CA12, ELF3, RPS4Y1, DSP, SLC15A2, DDX3Y, TENT5A, VCAM1, EFNB2, HERPUD1, RAB11FIP2, CDH2, CLU,
ATP1B1, MID1, CLDN8, REEP1, RGS2, SELL, PROS1, TPD52L1, RGS1, SULF1, EIF1AY, CEMIP, NNMT, PLPP1, NEDD9, TTC39A, NRCAM, MME, BAMBI, EMX2, KDELR3, PLAAT3, NFKBIA, COBLL1, SLC25A14,
IMPA2, LEF1, ICAM1, FTH1, CCN3, ARMCX6

Down-regulated or lower (24):
CCND2, CD36, CLEC2B, DNM1L, FLRT2, FOSL1, GLRX, HMGA2, ITGA6, ITGB5, MMP9, NPDC1, PHLDA1, PKP2, PLIN2, PYCARD, RFTN1, S100A8, SCG5, SFRP1, SUPV3L1, THBS1, TSPAN4, UPP1
